Organism: Homo sapiens
Source: Enrichr library LINCS L1000 Chem Pert
Set type: genes differentially expressed after treatment with a drug or compound
Resource: https://clue.io/

Up-regulated or higher (48):
- SORBS3 (sorbin and SH3 domain containing 3)
- PHGDH (phosphoglycerate dehydrogenase)
- OXA1L (OXA1L mitochondrial inner membrane insertase)
- CHPF2 (chondroitin polymerizing factor 2)
- CORIN (corin, serine peptidase)
- BATF (basic leucine zipper ATF-like transcription factor)
- CACYBP (calcyclin binding protein)
- CHRDL1 (chordin like 1)
- GTSE1 (G2 and S-phase expressed 1)
- NRF1 (nuclear respiratory factor 1)
- HSPH1 (heat shock protein family H (Hsp110) member 1)
- DDR2 (discoidin domain receptor tyrosine kinase 2)
- MNAT1 (MNAT1 component of CDK activating kinase)
- ADAM20 (ADAM metallopeptidase domain 20)
- ZSCAN12 (zinc finger and SCAN domain containing 12)
- GNB5 (G protein subunit beta 5)
- ATP2C1 (ATPase secretory pathway Ca2+ transporting 1)
- CLCN7 (Cl-/H+ antiporter 7)
- DSG2 (desmoglein 2)
- ARHGAP28 (Rho GTPase activating protein 28)
- ZZEF1 (zinc finger ZZ-type and EF-hand domain containing 1)
- CA12 (carbonic anhydrase 12)
- ARHGAP33 (Rho GTPase activating protein 33)
- CCR3 (C-C motif chemokine receptor 3)
- ASMT (acetylserotonin O-methyltransferase)
- MTHFD2 (methylenetetrahydrofolate dehydrogenase (NADP+ dependent) 2, methenyltetrahydrofolate cyclohydrolase)
- RETREG2 (reticulophagy regulator family member 2)
- CBFA2T2 (CBFA2/RUNX1 partner transcriptional co-repressor 2)
- CDC25B (cell division cycle 25B)
- ADH5 (alcohol dehydrogenase 5 (class III), chi polypeptide)
- PSMA7 (proteasome 20S subunit alpha 7)
- NOTCH1 (notch receptor 1)
- POU5F1P4 (POU class 5 homeobox 1 pseudogene 4)
- EZH1 (enhancer of zeste 1 polycomb repressive complex 2 subunit)
- CYB561 (cytochrome b561)
- AGK (acylglycerol kinase)
- COL19A1 (collagen type XIX alpha 1 chain)
- NAXD (NAD(P)HX dehydratase)
- FN1 (fibronectin 1)
- APBB2 (amyloid beta precursor protein binding family B member 2)
- PLS1 (plastin 1)
- ZSCAN16 (zinc finger and SCAN domain containing 16)
- FAM149B1 (family with sequence similarity 149 member B1)
- EPB41L2 (erythrocyte membrane protein band 4.1 like 2)
- SMC1A (structural maintenance of chromosomes 1A)
- C5 (complement C5)
- ASIC2 (acid sensing ion channel subunit 2)
- CLPX (caseinolytic mitochondrial matrix peptidase chaperone subunit X)

Down-regulated or lower (35):
- ADCK2 (aarF domain containing kinase 2)
- ADRA1A (adrenoceptor alpha 1A)
- AGL (amylo-alpha-1,6-glucosidase and 4-alpha-glucanotransferase)
- AOX1 (aldehyde oxidase 1)
- APOBEC3A (apolipoprotein B mRNA editing enzyme catalytic subunit 3A)
- ARHGDIA (Rho GDP dissociation inhibitor alpha)
- AURKA (aurora kinase A)
- CCNC (cyclin C)
- CETN3 (centrin 3)
- CHML (CHM like Rab escort protein)
- CPSF7 (cleavage and polyadenylation specific factor 7)
- CYP1A2 (cytochrome P450 family 1 subfamily A member 2)
- EID1 (EP300 interacting inhibitor of differentiation 1)
- FKBP1A (FKBP prolyl isomerase 1A)
- HHLA1 (HHLA1 neighbor of OC90)
- IFT74 (intraflagellar transport 74)
- IGFALS (insulin like growth factor binding protein acid labile subunit)
- IL16 (interleukin 16)
- ITGB4 (integrin subunit beta 4)
- KAZN (kazrin, periplakin interacting protein)
- KLK13 (kallikrein related peptidase 13)
- KRT31 (keratin 31)
- MYO1F (myosin IF)
- NAV2 (neuron navigator 2)
- NPAS1 (neuronal PAS domain protein 1)
- NPM1 (nucleophosmin 1)
- OR10J1 (olfactory receptor family 10 subfamily J member 1)
- PHC1 (polyhomeotic homolog 1)
- PLEKHH3 (pleckstrin homology, MyTH4 and FERM domain containing H3)
- PPP4C (protein phosphatase 4 catalytic subunit)
- PRR5 (proline rich 5)
- RERGL (RERG like)
- SNHG20 (small nucleolar RNA host gene 20)
- TBC1D1 (TBC1 domain family member 1)
- WASHC3 (WASH complex subunit 3)

Gene list: CPC015 HT29 6H-perphenazine-10.0
